Silenced gene: C15orf39
Species: Homo sapiens
Database: CM4AI KOLF21J CRISPRi Gene Perturbation Atlas, Harmonizome

Up-regulated genes (286):
ABCB11, ABCC6, ABCC8, ABCG8, ABRAXAS1, ACADL, ACOT13, ACSL6, ADAM29, ADGRA2, ADRA1D, ADRA2A, AGBL4, AKR1C2, AOC3, APBB1IP, ARHGEF5, ARL14EP, ARMCX5-GPRASP2, ARPC5L, ASPHD2, B3GNT8, BPIFB1, BTC, C11orf86,
C1GALT1C1L, C2orf68, C5AR2, CABCOCO1, CALHM1, CAPNS2, CASP6, CASQ2, CATSPERH, CBLIF, CCSER1, CD226, CD80, CDH6, CDK7, CERS4, CFHR1, CHCHD4, CHRDL2, CIART, CIBAR2, CIMAP1C, CKB, CLDN16, CLDN23,
CLEC4D, CLNK, CLRN2, CLXN, CNR2, COL15A1, COLEC10, COPZ2, CPLANE2, CSF1R, CSNK2A2IP, CTAGE9, CXCR5, CYLC2, CYP26A1, CYP26B1, CYP2C19, CYP2D6, CYP4B1, CYSLTR1, DCAF15, DCP1A, DDX21, DEFB106B, DENND2D,
DHRS2, DMP1, DMRT2, DNAJB2, DNAJC7, DOK2, DYDC1, DYNLRB2, EFCAB12, EFCAB3, EGR2, ELP3, EQTN, ERFE, ERLN, ERVV-1, ETV3L, FABP1, FAM25G, FAM90A1, FBP1, FBXL19, FBXO5, FCER1G, FOXS1,
FRMPD2, FUT6, GARNL3, GBP2, GJB4, GNPDA1, GPATCH3, GPRC5A, GPRC5B, GRIFIN, GRM2, H3-5, HAAO, HAVCR1, HBA1, HES5, HIGD1C, HTR1A, HYPK, IFT70B, IL1RAP, IL2RG, INSM1, IQGAP3, ITGAL,
KANSL1L, KCNH7, KCNIP3, KCNJ8, KCNK15, KCNRG, KCNS1, KHSRP, KIAA1755, KIRREL3, KLHL1, KLK2, KRT3, KRTAP5-11, LAMB4, LCN12, LGALS9, LHX2, LIME1, LINC02798, LOC107986837, LOC124902694, LOC124903233, LRG1, LRRC25,
LY6G6D, LYST, LYVE1, MAB21L3, MAD1L1, MAF1, MAN1C1, MAP3K7CL, MAST3, MCAM, MDH1B, MLC1, MMS22L, MRPL53, MS4A4A, MST1R, MTTP, MYF6, MYO1G, NAA50, NCCRP1, NDUFS5, NHERF4, NIPA1, NIPAL4,
NME2, NME5, NRARP, NSG1, NTNG2, NXPE1, OLFML2B, OR2A1, OR2A12, OR2A25, OR2AG2, OR4D1, OR4D9, OR52P1, OSTN, OTUD3, P4HTM, PABPN1, PADI4, PAX3, PCARE, PCDHB10, PDCL2, PGBDF, PHTF2,
PI4K2A, PLB1, PLPP4, PODN, PPDPFL, PPP1R3A, PPP1R3C, PRDM12, PRSS53, PRUNE1, PTGER1, PTPN20, PURA, R3HDML, RAB19, RBM20, RCSD1, RDH8, RHEX, RHOJ, RPAP3, RPL10, RPL24, RPL37A, RPS20,
SAMD11, SCN3B, SHC4, SHMT2, SHOC1, SIGLEC11, SLC12A3, SLC25A43, SLC25A45, SLC26A3, SLC28A3, SLC2A9, SLC36A2, SLC4A1, SLC5A9, SLC6A12, SLC6A18, SLC6A4, SLX4, SMARCE1, SMPD4, SPDEF, SPDYE8, SPEGNB, SPINK4,
SPO11, SQOR, SRGN, STIL, SYCE3, SYCP2, SYTL1, TAFA5, TAS1R1, TAS2R19, TBC1D28, TBX1, TCAP, TEKT1, TKT, TLDC2, TLR7, TM4SF20, TMEM121B, TMEM215, TNFSF9, TUBA4A, TUT4, UBE2E2, UBXN2B,
VAMP5, VAX2, VTCN1, WAS, WASHC2C, WBP2NL, WDR19, WFDC13, ZC3H11B, ZEB2, ZNF624
